LJP005 HEPG2 24H-PD-0325901-0.37
Homo sapiens, Enrichr library LINCS L1000 Chem Pert

Set type: genes differentially expressed after treatment with a drug or compound
Resource: https://clue.io/

Up-regulated or higher (80):
- ABAT (4-aminobutyrate aminotransferase)
- ADGRE5 (adhesion G protein-coupled receptor E5)
- AKR1C1 (aldo-keto reductase family 1 member C1)
- AKR1C2 (aldo-keto reductase family 1 member C2)
- AKR1C3 (aldo-keto reductase family 1 member C3)
- ALDH3A2 (aldehyde dehydrogenase 3 family member A2)
- ALDH6A1 (aldehyde dehydrogenase 6 family member A1)
- ALOX15B (arachidonate 15-lipoxygenase type B)
- AOC1 (amine oxidase copper containing 1)
- ATP2B4 (ATPase plasma membrane Ca2+ transporting 4)
- AUH (AU RNA binding methylglutaconyl-CoA hydratase)
- C5 (complement C5)
- CAPG (capping actin protein, gelsolin like)
- CAT (catalase)
- CBR3 (carbonyl reductase 3)
- CCL5 (C-C motif chemokine ligand 5)
- CCNG2 (cyclin G2)
- CEBPA (CCAAT enhancer binding protein alpha)
- CES1 (carboxylesterase 1)
- CKB (creatine kinase B)
- CLU (clusterin)
- CPS1 (carbamoyl-phosphate synthase 1)
- CREB1 (cAMP responsive element binding protein 1)
- CRYAB (crystallin alpha B)
- CSTA (cystatin A)
- CYB5A (cytochrome b5 type A)
- DACH1 (dachshund family transcription factor 1)
- DBI (diazepam binding inhibitor, acyl-CoA binding protein)
- DDC (dopa decarboxylase)
- DEFB1 (defensin beta 1)
- DSTN (destrin, actin depolymerizing factor)
- EBP (EBP cholestenol delta-isomerase)
- EIF1AY (eukaryotic translation initiation factor 1A Y-linked)
- EPHX1 (epoxide hydrolase 1)
- FADS1 (fatty acid desaturase 1)
- FADS2 (fatty acid desaturase 2)
- FGB (fibrinogen beta chain)
- FGG (fibrinogen gamma chain)
- FOLR1 (folate receptor alpha)
- FOXO4 (forkhead box O4)
- FZD5 (frizzled class receptor 5)
- GATM (glycine amidinotransferase)
- GDPD5 (glycerophosphodiester phosphodiesterase domain containing 5)
- GGH (gamma-glutamyl hydrolase)
- GLUL (glutamate-ammonia ligase)
- GM2A (ganglioside GM2 activator)
- GPNMB (glycoprotein nmb)
- GPX3 (glutathione peroxidase 3)
- GSTA4 (glutathione S-transferase alpha 4)
- HMGCS2 (3-hydroxy-3-methylglutaryl-CoA synthase 2)
- HMOX1 (heme oxygenase 1)
- HSDL2 (hydroxysteroid dehydrogenase like 2)
- IGFBP5 (insulin like growth factor binding protein 5)
- IMPA2 (inositol monophosphatase 2)
- KCNJ16 (potassium inwardly rectifying channel subfamily J member 16)
- KDM5D (lysine demethylase 5D)
- KRT6A (keratin 6A)
- LYST (lysosomal trafficking regulator)
- MINDY1 (MINDY lysine 48 deubiquitinase 1)
- MTSS1 (MTSS I-BAR domain containing 1)
- MYO10 (myosin X)
- NUPR1 (nuclear protein 1, transcriptional regulator)
- PAH (phenylalanine hydroxylase)
- PBX1 (PBX homeobox 1)
- PBX3 (PBX homeobox 3)
- PCK1 (phosphoenolpyruvate carboxykinase 1)
- PDCD4 (programmed cell death 4)
- PHYH (phytanoyl-CoA 2-hydroxylase)
- PIK3R1 (phosphoinositide-3-kinase regulatory subunit 1)
- PLPP3 (phospholipid phosphatase 3)
- PTN (pleiotrophin)
- S100A14 (S100 calcium binding protein A14)
- SATB1 (SATB homeobox 1)
- SELENOP (selenoprotein P)
- SEMA5A (semaphorin 5A)
- SESN1 (sestrin 1)
- SLC7A8 (solute carrier family 7 member 8)
- STXBP1 (syntaxin binding protein 1)
- TMSB15A (thymosin beta 15A)
- TUBA1A (tubulin alpha 1a)

Down-regulated or lower (96):
ABCE1 ADGRG6 AEBP1 AGPAT5 ANGPT2 ANXA3 AREG ARHGDIB ASPN CCDC86 CCN1 CCN2 CCNE2 CD200 CD55 CEMIP2 CFLAR CILP COL10A1 COL11A1 COL1A1 COL3A1 COL5A2 COMP CXCL8
CYCS DCN DPY19L1 DUSP5 DUSP6 EGR3 ELK3 ENC1 ENO1 ERG ESR1 FAM3C FAP FHL2 FILIP1L FOSL1 GCNT3 GLRX GREM1 GRWD1 HSD17B11 HSPA8 ICAM1 IER3 IFI16
IFRD2 INPP1 ITGB5 KRT19 KRT8 LAMB1 LAMP5 LGALS8 LOC100505650 MAFF MAN1A1 MARCKSL1 MTHFD2 NNMT NOLC1 NOP16 NT5E PDLIM3 PELI1 PNO1 PNP RCC1 RGS4 RRM2 SDC1
SERPINB1 SERPINE1 SFRP4 SLC12A2 SLC16A3 SLC20A1 SLC25A32 SLC2A3 SPRY1 SPTBN1 STK17A TFPI TFPI2 TFRC THBS1 THBS2 TM4SF1 TNFRSF12A TRAM2 VCAN ZEB1
